# CPC006 NCIH596 6H-azd8055-10.0

Organism: Homo sapiens
Source: Enrichr library LINCS L1000 Chem Pert
Set type: genes differentially expressed after treatment with a drug or compound
Resource: https://clue.io/

Up-regulated or higher (97):
- ACSF2 (acyl-CoA synthetase family member 2)
- FASTKD1 (FASTK mitochondrial RNA regulator 1)
- GABBR2 (gamma-aminobutyric acid type B receptor subunit 2)
- GTF2H3 (general transcription factor IIH subunit 3)
- ARL2BP (ARF like GTPase 2 binding protein)
- ATP2B3 (ATPase plasma membrane Ca2+ transporting 3)
- CCDC85B (coiled-coil domain containing 85B)
- ATXN2L (ataxin 2 like)
- TBC1D1 (TBC1 domain family member 1)
- ARHGEF17 (Rho guanine nucleotide exchange factor 17)
- BHLHE40 (basic helix-loop-helix family member e40)
- CTSB (cathepsin B)
- TRAPPC3 (trafficking protein particle complex subunit 3)
- LMO4 (LIM domain only 4)
- ZNF821 (zinc finger protein 821)
- PRG4 (proteoglycan 4)
- DDX23 (DEAD-box helicase 23)
- API5 (apoptosis inhibitor 5)
- HBB (hemoglobin subunit beta)
- KIAA0753 (KIAA0753)
- AGO1 (argonaute RISC component 1)
- MEAK7 (MTOR associated protein MEAK7)
- CLASP2 (cytoplasmic linker associated protein 2)
- NCR3 (natural cytotoxicity triggering receptor 3)
- ATP5MJ (ATP synthase membrane subunit j)
- ALDH3A2 (aldehyde dehydrogenase 3 family member A2)
- DERA (deoxyribose-phosphate aldolase)
- LOC100505650
- ASAP2 (ArfGAP with SH3 domain, ankyrin repeat and PH domain 2)
- SULT1E1 (sulfotransferase family 1E member 1)
- ERG28 (ergosterol biosynthesis 28 homolog)
- CHRNG (cholinergic receptor nicotinic gamma subunit)
- AGK (acylglycerol kinase)
- FFAR2 (free fatty acid receptor 2)
- UBR5 (ubiquitin protein ligase E3 component n-recognin 5)
- CCKBR (cholecystokinin B receptor)
- PTK2B (protein tyrosine kinase 2 beta)
- DLGAP2 (DLG associated protein 2)
- POU5F1P4 (POU class 5 homeobox 1 pseudogene 4)
- GDI2 (GDP dissociation inhibitor 2)
- PLXNB2 (plexin B2)
- MARS1 (methionyl-tRNA synthetase 1)
- KIF15 (kinesin family member 15)
- CYB561 (cytochrome b561)
- PGM1 (phosphoglucomutase 1)
- INE1 (inactivation escape 1)
- IGF2R (insulin like growth factor 2 receptor)
- MTCL1 (microtubule crosslinking factor 1)
- LGI1 (leucine rich glioma inactivated 1)
- MLX (MAX dimerization protein MLX)
- COPS8 (COP9 signalosome subunit 8)
- PSMA2 (proteasome 20S subunit alpha 2)
- NPM3 (nucleophosmin/nucleoplasmin 3)
- APEH (acylaminoacyl-peptide hydrolase)
- NPM1 (nucleophosmin 1)
- ATP2C1 (ATPase secretory pathway Ca2+ transporting 1)
- PRDM16 (PR/SET domain 16)
- ELP4 (elongator acetyltransferase complex subunit 4)
- HUS1 (HUS1 checkpoint clamp component)
- MTMR7 (myotubularin related protein 7)
- DTNA (dystrobrevin alpha)
- EGFR (epidermal growth factor receptor)
- KDR (kinase insert domain receptor)
- ACTL7A (actin like 7A)
- CLEC4A (C-type lectin domain family 4 member A)
- RAB3GAP1 (RAB3 GTPase activating protein catalytic subunit 1)
- HNRNPA3 (heterogeneous nuclear ribonucleoprotein A3)
- INVS (inversin)
- NTRK2 (neurotrophic receptor tyrosine kinase 2)
- ZNF83 (zinc finger protein 83)
- HDAC6 (histone deacetylase 6)
- DRD1 (dopamine receptor D1)
- BFAR (bifunctional apoptosis regulator)
- HNRNPM (heterogeneous nuclear ribonucleoprotein M)
- KAT8 (lysine acetyltransferase 8)
- HUNK (hormonally up-regulated Neu-associated kinase)
- NCAPD2 (non-SMC condensin I complex subunit D2)
- CA4 (carbonic anhydrase 4)
- MEIS3P1 (Meis homeobox 3 pseudogene 1)
- DCAF11 (DDB1 and CUL4 associated factor 11)
- RPAIN (RPA interacting protein)
- IL17RC (interleukin 17 receptor C)
- CETN1 (centrin 1)
- MAP2K2 (mitogen-activated protein kinase kinase 2)
- PSMA7 (proteasome 20S subunit alpha 7)
- CYP1A2 (cytochrome P450 family 1 subfamily A member 2)
- EDA (ectodysplasin A)
- AP5Z1 (adaptor related protein complex 5 subunit zeta 1)
- PAGR1 (PAXIP1 associated glutamate rich protein 1)
- FRS2 (fibroblast growth factor receptor substrate 2)
- BTF3P11 (basic transcription factor 3 pseudogene 11)
- CEP43 (centrosomal protein 43)
- ARHGAP35 (Rho GTPase activating protein 35)
- ADA (adenosine deaminase)
- UTP25 (UTP25 small subunit processome component)
- PTGES (prostaglandin E synthase)
- RNF34 (ring finger protein 34)

Down-regulated or lower (78):
CASKIN2 ADCY2 EIF6 HLA-B LAMP2 MELK CNOT6 CREB3L1 AOX1 ZNHIT3 IL16 ASIC2 CAPNS1 CRIPT CAPRIN2 B3GALT1 HLA-DRA DPY19L2P2 CPNE3 CYB5B EEF1D ATP6V0C LAMB4 ZNF783 EIF4B
AMIGO2 AAK1 DNTTIP2 TBP GABRR2 FIRRM HSPH1 HLF CCHCR1 ZNF79 GPAA1 HSPA13 EAF2 APBB2 HEBP1 PLXND1 ZNF407 CEP135 CENPN ZNHIT2 INPP1 ADGRE5 CYP1A1 HLTF ADGRB1
AKR7A3 TMT1A IFNA2 NTRK2 FPGS CNNM3 AKAP13 BAHD1 PRSS22 CNOT8 AURKA FTSJ1 HADHA CRYGC STX1A SGF29 SLC26A1 NCK2 EID1 PTPN21 CD40 C2 CDC5L CASD1 ANKRD10
ZNHIT6 DNAJC22 ZNF787
